Gene list: Belumosudil_NCI-H460
Species: Homo sapiens
Database: Harmonizome dataset Tahoe Therapeutics Tahoe 100M Perturbation Atlas
Description: Belumosudil perturbation in NCI-H460 cell line (Tahoe Therapeutics)
Set type: drug perturbation
Association: gene-drug perturbation associations by differential expression of gene following drug perturbation
Measurement: gene expression by RNA-seq

Increased expression (100):
- HNRNPU (heterogeneous nuclear ribonucleoprotein U)
- HSP90AB1 (heat shock protein 90 alpha family class B member 1)
- PTMA (prothymosin alpha)
- CXCL8 (C-X-C motif chemokine ligand 8)
- NPM1 (nucleophosmin 1)
- NAMPT (nicotinamide phosphoribosyltransferase)
- HNRNPA2B1 (heterogeneous nuclear ribonucleoprotein A2/B1)
- DNAJC5 (DnaJ heat shock protein family (Hsp40) member C5)
- TFPI2 (tissue factor pathway inhibitor 2)
- NAP1L1 (nucleosome assembly protein 1 like 1)
- HSPD1 (heat shock protein family D (Hsp60) member 1)
- TRIO (trio Rho guanine nucleotide exchange factor)
- TNFAIP3 (TNF alpha induced protein 3)
- HNRNPA1 (heterogeneous nuclear ribonucleoprotein A1)
- HSP90AA1 (heat shock protein 90 alpha family class A member 1)
- SET (SET nuclear proto-oncogene)
- CANX (calnexin)
- RPL19 (ribosomal protein L19)
- HSP90B1 (heat shock protein 90 beta family member 1)
- SPTBN1 (spectrin beta, non-erythrocytic 1)
- TPT1 (tumor protein, translationally-controlled 1)
- CTSL (cathepsin L)
- OGA (O-GlcNAcase)
- COL5A2 (collagen type V alpha 2 chain)
- PDIA3 (protein disulfide isomerase family A member 3)
- ASPH (aspartate beta-hydroxylase)
- TPM3 (tropomyosin 3)
- RASSF8 (Ras association domain family member 8)
- ANP32B (acidic nuclear phosphoprotein 32 family member B)
- HSPA5 (heat shock protein family A (Hsp70) member 5)
- PPP1R15A (protein phosphatase 1 regulatory subunit 15A)
- MATR3 (matrin 3)
- RGS2 (regulator of G protein signaling 2)
- EIF3A (eukaryotic translation initiation factor 3 subunit A)
- TBXT (T-box transcription factor T)
- CRIM1 (cysteine rich transmembrane BMP regulator 1)
- FMNL2 (formin like 2)
- AHNAK (AHNAK nucleoprotein)
- TNIP1 (TNFAIP3 interacting protein 1)
- APLP2 (amyloid beta precursor like protein 2)
- MYOF (myoferlin)
- LAMC1 (laminin subunit gamma 1)
- VIM (vimentin)
- RPL3 (ribosomal protein L3)
- EEF1A1 (eukaryotic translation elongation factor 1 alpha 1)
- DDIT4 (DNA damage inducible transcript 4)
- DCBLD2 (discoidin, CUB and LCCL domain containing 2)
- FLNB (filamin B)
- MYH9 (myosin heavy chain 9)
- GRAMD1B (GRAM domain containing 1B)
- TXNRD1 (thioredoxin reductase 1)
- PABPC1 (poly(A) binding protein cytoplasmic 1)
- CTBP2 (C-terminal binding protein 2)
- MTR (5-methyltetrahydrofolate-homocysteine methyltransferase)
- DYNC1H1 (dynein cytoplasmic 1 heavy chain 1)
- AKAP13 (A-kinase anchoring protein 13)
- KMT2E (lysine methyltransferase 2E (inactive))
- PRRC2C (proline rich coiled-coil 2C)
- LIMCH1 (LIM and calponin homology domains 1)
- MAP4K4 (mitogen-activated protein kinase kinase kinase kinase 4)
- CALM2 (calmodulin 2)
- ENO1 (enolase 1)
- BHLHE40 (basic helix-loop-helix family member e40)
- MGAT5 (alpha-1,6-mannosylglycoprotein 6-beta-N-acetylglucosaminyltransferase)
- SERBP1 (SERPINE1 mRNA binding protein 1)
- PCBP2 (poly(rC) binding protein 2)
- NALF1 (NALCN channel auxiliary factor 1)
- ANTXR1 (ANTXR cell adhesion molecule 1)
- EZR (ezrin)
- KDM3A (lysine demethylase 3A)
- EGLN1 (egl-9 family hypoxia inducible factor 1)
- PDE10A (phosphodiesterase 10A)
- ANP32E (acidic nuclear phosphoprotein 32 family member E)
- RSL1D1 (ribosomal L1 domain containing 1)
- BNIP3 (BCL2 interacting protein 3)
- HNRNPH3 (heterogeneous nuclear ribonucleoprotein H3)
- ACSL3 (acyl-CoA synthetase long chain family member 3)
- MCL1 (MCL1 apoptosis regulator, BCL2 family member)
- ANKRD11 (ankyrin repeat domain 11)
- EIF5B (eukaryotic translation initiation factor 5B)
- EIF4G1 (eukaryotic translation initiation factor 4 gamma 1)
- CENPF (centromere protein F)
- TGFBR1 (transforming growth factor beta receptor 1)
- PGK1 (phosphoglycerate kinase 1)
- DGKD (diacylglycerol kinase delta)
- NCKAP1 (NCK associated protein 1)
- ATP2B1 (ATPase plasma membrane Ca2+ transporting 1)
- HIF1A (hypoxia inducible factor 1 subunit alpha)
- RNF145 (ring finger protein 145)
- RPL14 (ribosomal protein L14)
- XPO1 (exportin 1)
- ARGLU1 (arginine and glutamate rich 1)
- HNRNPR (heterogeneous nuclear ribonucleoprotein R)
- LUC7L3 (LUC7 like 3 pre-mRNA splicing factor)
- AKAP12 (A-kinase anchoring protein 12)
- HSPA9 (heat shock protein family A (Hsp70) member 9)
- ERRFI1 (ERBB receptor feedback inhibitor 1)
- LAMB1 (laminin subunit beta 1)
- SMG7 (SMG7 nonsense mediated mRNA decay factor)
- HNRNPA3 (heterogeneous nuclear ribonucleoprotein A3)

Decreased expression (100):
GAPDH CD55 EFNA5 IGFBP3 ADAMTS6 PCBP3 MT2A TMSB10 FTL MDM2 VCL PLCB1 STC1 MAML3 EGR1 NPAS2 GPRC5A ABL2 RBMS3 NCOA7 FTH1 PHLDA1 NT5C2 SLC7A2 NBEAL1
SEMA3A ZC3HAV1 RPL35A LOC112694756 NF1 RPLP1 VDAC1 PRKN WSB1 MT1X TFPI PLEKHA5 ADGRD1 TXNIP INTS6 PITPNC1 NRCAM ATP5F1B HLA-B COL4A6 HDAC8 CTNND2 P3H2 MORF4L2 RPLP0
HERC4 RPS24 GNAS ACTG1 DST CSGALNACT1 COL4A5 MBD5 P4HB DPYD RPS13 BASP1 GLIS3 CCDC88A ELL2 MAML2 PFN1 SRGAP1 BRIP1 BSG LMAN1 POTEF POLR2A RPS21 USP53
BPTF ADGRB3 AGAP1 CTSC NCKAP5 BLZF1 SRGN ATXN1 GLRX PAPSS2 RPS19 SLC7A11 RTN1 IL6 MAP3K20 TBCA ARF1 RABGEF1 OSMR RPS16 RACK1 RPL13A TBC1D8 PTEN SMAD2
